Gene list: BRD-K13390322_AT-7519_MDAMB231_3_h_0.04_um
Species: Homo sapiens
Database: Harmonizome dataset LINCS L1000 CMAP Signatures of Differentially Expressed Genes for Small Molecules
Set type: small molecule perturbation
Association: gene-small molecule associations by differential expression of gene following small molecule perturbation
Measurement: gene expression by L1000 assay

Increased expression (25):
- 1060P11.3
- ALDH1A3 (aldehyde dehydrogenase 1 family member A3)
- C3 (complement C3)
- CD59 (CD59 molecule (CD59 blood group))
- CD74 (CD74 molecule)
- COL15A1 (collagen type XV alpha 1 chain)
- FKBP1B (FKBP prolyl isomerase 1B)
- FOLR1 (folate receptor alpha)
- GJA1 (gap junction protein alpha 1)
- GPM6B (glycoprotein M6B)
- GPX3 (glutathione peroxidase 3)
- HLA-DRA (major histocompatibility complex, class II, DR alpha)
- HOXB2 (homeobox B2)
- HSP90B1 (heat shock protein 90 beta family member 1)
- IFRD2 (interferon related developmental regulator 2)
- KHDRBS3 (KH RNA binding domain containing, signal transduction associated 3)
- L1CAM (L1 cell adhesion molecule)
- NEFH (neurofilament heavy chain)
- PEG10 (paternally expressed 10)
- PNMA2 (PNMA family member 2)
- POSTN (periostin)
- PSPH (phosphoserine phosphatase)
- SEL1L3 (SEL1L family member 3)
- SGCE (sarcoglycan epsilon)
- SST (somatostatin)

Decreased expression (33):
CD3D, S100A11, SLC1A4, CDKN1B, HSPA2, DUSP4, CXCL12, MYB, EPB41L3, CEACAM6, SCGB2A2, FAS, RHOBTB3, ATF5, CEACAM5, GIMAP6, IGFBP5, ADM, TLR4, HOXA10, HBEGF, CCL19, TSPYL5, CLDN3, AZGP1,
LDHB, GDF15, DDX3Y, JMJD6, CSTA, NR4A2, MAF, CAB39
